Organism: Homo sapiens
Source: Enrichr library LINCS L1000 Chem Pert
Set type: genes differentially expressed after treatment with a drug or compound
Resource: https://clue.io/

Up-regulated or higher (38):
- MAGEA3 (MAGE family member A3)
- H2BC12 (H2B clustered histone 12)
- CPNE3 (copine 3)
- SLC67A1 (solute carrier family 67 member 1)
- CCDC92 (coiled-coil domain containing 92)
- MZB1 (marginal zone B and B1 cell specific protein)
- H1-2 (H1.2 linker histone, cluster member)
- EGR1 (early growth response 1)
- FOSB (FosB proto-oncogene, AP-1 transcription factor subunit)
- SPON1 (spondin 1)
- HMOX1 (heme oxygenase 1)
- H2BC5 (H2B clustered histone 5)
- CEACAM6 (CEA cell adhesion molecule 6)
- PLLP (plasmolipin)
- PDZK1IP1 (PDZK1 interacting protein 1)
- SFTPD (surfactant protein D)
- HOXD1 (homeobox D1)
- NEU1 (neuraminidase 1)
- ALOX5 (arachidonate 5-lipoxygenase)
- CTSL (cathepsin L)
- SCNN1A (sodium channel epithelial 1 subunit alpha)
- COL9A2 (collagen type IX alpha 2 chain)
- BLVRB (biliverdin reductase B)
- FOLR1 (folate receptor alpha)
- AIM2 (absent in melanoma 2)
- ENPP2 (ectonucleotide pyrophosphatase/phosphodiesterase 2)
- NQO1 (NAD(P)H quinone dehydrogenase 1)
- SQSTM1 (sequestosome 1)
- MAGEA6 (MAGE family member A6)
- SFTPC (surfactant protein C)
- RNASE1 (ribonuclease A family member 1, pancreatic)
- PYCR1 (pyrroline-5-carboxylate reductase 1)
- LAMP2 (lysosome associated membrane protein 2)
- FABP4 (fatty acid binding protein 4)
- H2AC6 (H2A clustered histone 6)
- SFTPA2 (surfactant protein A2)
- KLF2 (KLF transcription factor 2)
- CTSV (cathepsin V)

Down-regulated or lower (39):
CA12 CAMK2N1 CCL5 CD24 CDC25B CPB1 CSTA CXCL12 DHFR DKK1 DNAJC9 DSCC1 EFEMP1 EREG EZH2 GINS1 GLUL GNLY GOLGA8A GZMB LAMB1 LAMP5 LYZ NFIB PCNA
PCSK1 PDCD4 PI3 PLK1 PPP1R1A PRF1 PRKAR2B SNCAIP SPOCK1 SPRR1B TOP2A TYMS WEE1 WNT5A

Gene list: LJP009 HCC515 24H-AZD7762-10
